Organism: Homo sapiens
Source: Harmonizome dataset LINCS L1000 CMAP Signatures of Differentially Expressed Genes for Small Molecules
Set type: small molecule perturbation
Association: gene-small molecule associations by differential expression of gene following small molecule perturbation
Measurement: gene expression by L1000 assay

Increased expression (103):
- FABP5 (fatty acid binding protein 5)
- BAG3 (BAG cochaperone 3)
- TMSB15A (thymosin beta 15A)
- RGS2 (regulator of G protein signaling 2)
- ANXA1 (annexin A1)
- PPP1R15A (protein phosphatase 1 regulatory subunit 15A)
- KLF4 (KLF transcription factor 4)
- DDIT3 (DNA damage inducible transcript 3)
- FGL2 (fibrinogen like 2)
- ST3GAL5 (ST3 beta-galactoside alpha-2,3-sialyltransferase 5)
- AKAP13 (A-kinase anchoring protein 13)
- JUNB (JunB proto-oncogene, AP-1 transcription factor subunit)
- IER2 (immediate early response 2)
- MAOB (monoamine oxidase B)
- FOSL1 (FOS like 1, AP-1 transcription factor subunit)
- THBS1 (thrombospondin 1)
- GADD45B (growth arrest and DNA damage inducible beta)
- H2BC12L (H2B clustered histone 12 like)
- AKAP12 (A-kinase anchoring protein 12)
- SERPING1 (serpin family G member 1)
- DDIT4 (DNA damage inducible transcript 4)
- DUSP1 (dual specificity phosphatase 1)
- ATF3 (activating transcription factor 3)
- FRY (FRY microtubule binding protein)
- TAGLN (transgelin)
- HSD17B6 (hydroxysteroid 17-beta dehydrogenase 6)
- TRIM36 (tripartite motif containing 36)
- RYBP (RING1 and YY1 binding protein)
- DNAJB1 (DnaJ heat shock protein family (Hsp40) member B1)
- IER5 (immediate early response 5)
- KRAS (KRas proto-oncogene, GTPase)
- IFI27 (interferon alpha inducible protein 27)
- AZGP1 (alpha-2-glycoprotein 1, zinc-binding)
- RHOB (ras homolog family member B)
- ASPN (asporin)
- TCTA (T cell leukemia translocation altered)
- H2BC8 (H2B clustered histone 8)
- HSPA8 (heat shock protein family A (Hsp70) member 8)
- H2AC8 (H2A clustered histone 8)
- GADD45A (growth arrest and DNA damage inducible alpha)
- PLK2 (polo like kinase 2)
- POSTN (periostin)
- FABP1 (fatty acid binding protein 1)
- JUN (Jun proto-oncogene, AP-1 transcription factor subunit)
- CD93 (CD93 molecule)
- TCF7L2 (transcription factor 7 like 2)
- ARC (activity regulated cytoskeleton associated protein)
- CCN1 (cellular communication network factor 1)
- GATA3 (GATA binding protein 3)
- SULF1 (sulfatase 1)
- CNN3 (calponin 3)
- WSB1 (WD repeat and SOCS box containing 1)
- C1orf56 (chromosome 1 open reading frame 56)
- MEF2C (myocyte enhancer factor 2C)
- HSPA2 (heat shock protein family A (Hsp70) member 2)
- NRIP1 (nuclear receptor interacting protein 1)
- HSPA1A (heat shock protein family A (Hsp70) member 1A)
- FOS (Fos proto-oncogene, AP-1 transcription factor subunit)
- BPHL (biphenyl hydrolase like)
- HSPA6 (heat shock protein family A (Hsp70) member 6)
- ADH1B (alcohol dehydrogenase 1B (class I), beta polypeptide)
- CD200 (CD200 molecule)
- ENPP1 (ectonucleotide pyrophosphatase/phosphodiesterase 1)
- SPARCL1 (SPARC like 1)
- CD52 (CD52 molecule)
- PTN (pleiotrophin)
- COL5A2 (collagen type V alpha 2 chain)
- CCN2 (cellular communication network factor 2)
- TMEM47 (transmembrane protein 47)
- PLPP1 (phospholipid phosphatase 1)
- HLA-DQA1 (major histocompatibility complex, class II, DQ alpha 1)
- GBP1 (guanylate binding protein 1)
- SERTAD2 (SERTA domain containing 2)
- STK38L (serine/threonine kinase 38 like)
- CXCL10 (C-X-C motif chemokine ligand 10)
- ZFP36 (ZFP36 zinc finger CCCH-type)
- CX3CR1 (C-X3-C motif chemokine receptor 1)
- HMOX1 (heme oxygenase 1)
- ARL4C (ARF like GTPase 4C)
- PODXL (podocalyxin like)
- SFN (stratifin)
- TOX3 (TOX high mobility group box family member 3)
- CMAHP (cytidine monophospho-N-acetylneuraminic acid hydroxylase, pseudogene)
- EPB41L3 (erythrocyte membrane protein band 4.1 like 3)
- DNAJB4 (DnaJ heat shock protein family (Hsp40) member B4)
- SNAI2 (snail family transcriptional repressor 2)
- WARS1 (tryptophanyl-tRNA synthetase 1)
- SCGB2A1 (secretoglobin family 2A member 1)
- SCRG1 (stimulator of chondrogenesis 1)
- MAFF (MAF bZIP transcription factor F)
- IFRD1 (interferon related developmental regulator 1)
- EGR1 (early growth response 1)
- HSPH1 (heat shock protein family H (Hsp110) member 1)
- BTG1 (BTG anti-proliferation factor 1)
- AUTS2 (activator of transcription and developmental regulator AUTS2)
- TUBB2A (tubulin beta 2A class IIa)
- DUSP2 (dual specificity phosphatase 2)
- FABP4 (fatty acid binding protein 4)
- CHAC1 (ChaC glutathione specific gamma-glutamylcyclotransferase 1)
- ACTG2 (actin gamma 2, smooth muscle)
- ISG15 (ISG15 ubiquitin like modifier)
- CDO1 (cysteine dioxygenase type 1)
- TBX3 (T-box transcription factor 3)

Decreased expression (37):
- LCN2 (lipocalin 2)
- CXCL2 (C-X-C motif chemokine ligand 2)
- TCN1 (transcobalamin 1)
- EEF1D (eukaryotic translation elongation factor 1 delta)
- CXCL5 (C-X-C motif chemokine ligand 5)
- STUB1 (STIP1 homology and U-box containing protein 1)
- NUP62 (nucleoporin 62)
- KIF2C (kinesin family member 2C)
- CTSH (cathepsin H)
- TFRC (transferrin receptor)
- PDGFC (platelet derived growth factor C)
- BICC1 (BicC family RNA binding protein 1)
- SERPINE2 (serpin family E member 2)
- FKBP10 (FKBP prolyl isomerase 10)
- CYP1B1 (cytochrome P450 family 1 subfamily B member 1)
- AMPD3 (adenosine monophosphate deaminase 3)
- TXNIP (thioredoxin interacting protein)
- AKR1B10 (aldo-keto reductase family 1 member B10)
- HEATR1 (HEAT repeat containing 1)
- EMP3 (epithelial membrane protein 3 (MAM blood group))
- LGALS3BP (galectin 3 binding protein)
- CCL20 (C-C motif chemokine ligand 20)
- NUP88 (nucleoporin 88)
- ABCC3 (ATP binding cassette subfamily C member 3)
- IPO13 (importin 13)
- CPD (carboxypeptidase D)
- CXCL1 (C-X-C motif chemokine ligand 1)
- S100A8 (S100 calcium binding protein A8)
- CA12 (carbonic anhydrase 12)
- LTF (lactotransferrin)
- B3GNT1
- CCND2 (cyclin D2)
- SACS (sacsin molecular chaperone)
- BLVRA (biliverdin reductase A)
- PSD3 (pleckstrin and Sec7 domain containing 3)
- TNFRSF10B (TNF receptor superfamily member 10b)
- CSK (C-terminal Src kinase)

Set: BRD-K07303502_Arachidonyl trifluoro-methyl ketone_DV90_6.0_h_80.0_um
